CC-08-JZ09_0.01uM
Homo sapiens, Harmonizome dataset NIBR DRUG-seq U2OS MoA Box Gene Expression Profiles

Dose=0.01uM, Dykellic Acid, Apoptosis Inhibitors;IL-4 Production Inhibitors;IL-2 Production Inhibitors targeting IL2, IL4 (Novartis, 6397984)

Link: https://pubchem.ncbi.nlm.nih.gov/compound/6397984
Set type: drug perturbation
Association: gene-drug perturbation associations by differential expression of gene following drug perturbation
Measurement: gene expression by RNA-seq

Increased expression (6):
- CETP (cholesteryl ester transfer protein)
- TIMM8B (translocase of inner mitochondrial membrane 8 homolog B)
- SNU13 (small nuclear ribonucleoprotein 13)
- RPS28 (ribosomal protein S28)
- CD63 (CD63 molecule)
- RPS11 (ribosomal protein S11)

Decreased expression (6):
- RAB20 (RAB20, member RAS oncogene family)
- IQCE (IQ motif containing E)
- WDR1 (WD repeat domain 1)
- KANSL3 (KAT8 regulatory NSL complex subunit 3)
- PLXNB1 (plexin B1)
- SHISA5 (shisa family member 5)
